Set: Digitoxin_NCI-H596
Species: Homo sapiens
Database: Harmonizome dataset Tahoe Therapeutics Tahoe 100M Perturbation Atlas
Description: Digitoxin perturbation in NCI-H596 cell line (Tahoe Therapeutics)
Set type: drug perturbation
Association: gene-drug perturbation associations by differential expression of gene following drug perturbation
Measurement: gene expression by RNA-seq

Increased expression (100):
NAMPT PTMA HSPA5 PPP1R15A JUN IFRD1 SPAG9 VGF LMNA DSCAM APP WAC HSP90AB1 UBC DNAJC5 SQSTM1 HSP90AA1 INSIG1 YWHAE ENO1 YTHDC1 CAMTA1 RPS27A EIF1 HNRNPU
IGF2BP2 KDM3A ITGB1 KMT2E CXCL8 SIK3 NDRG1 HSPD1 HSPB1 TMSB10 FN1 EIF4A1 RAB7A FTL MMAB LDHA CCNY PTK2 ZFAND3 H3-3B RPLP2 HIVEP2 WDR45B B4GALT5 HNRNPH1
NCOR1 OGA MATR3 RSRC2 PALM2AKAP2 ELL2 ZNF207 EEF2 NFAT5 PCBP2 ACTG1 GPHN RPL23 FAF1 HSP90B1 TMSB4X EXT1 CHD1 RPS3 SOD2 RBM39 PNISR MEIS1 MARK3 CALR
PHIP YWHAZ RNF145 RPLP1 CSNK1A1 SRRM2 KDM2A TPM3 HNRNPA2B1 PKM SNX9 FAT1 ZNF292 RLF HNRNPH3 RPL19 MAP4K4 HUWE1 RBPJ YBX1 IARS1 INHBA NF1 LCORL LUC7L3

Decreased expression (100):
IGF2, AKAP12, SMYD3, EGFR, CD55, GNPDA1, GBE1, PRKCA, ROBO2, ERO1A, PITPNC1, LOXL2, NAV1, AHNAK, CCNI, IGFBP3, PDE4D, MAP4, RAD51B, LPP, TRIO, OSMR, MYO1E, AGAP1, SETD5,
HMGA2, FAM13A, GPC6, MAP1B, FMNL2, SPTBN1, LRRFIP1, BRIP1, SERPINE1, GRB10, DOCK5, PDE10A, EFNA5, EIF4G3, PRELID2, IMMP2L, HERC4, ANKRD12, WARS1, PLCB1, KDM4C, TENM3, PSD3, PGK1, FTH1,
BHLHE40, ASH1L, TXNRD1, EPS8, GSK3B, B2M, HLA-B, HBS1L, RORA, INTS6, USP34, KCNMA1, ATXN1, JMJD1C, TPT1, TOR1AIP2, PHLDA1, RPS12, SBF2, HNRNPC, FNDC3B, RPS6, ASPH, MDM2, MYOF,
RPL37A, FNDC3A, ARHGEF12, MT2A, KMT2C, BRD4, CERT1, ADAM10, ZFC3H1, AKT3, SMARCC1, AKAP9, MKLN1, NFIA, CADM2, ETNK1, NIPBL, KANSL1, PICALM, TM9SF3, STC1, SND1, RICTOR, ANXA2, P4HA1
